Organism: Homo sapiens
Source: Enrichr library LINCS L1000 Chem Pert
Set type: genes differentially expressed after treatment with a drug or compound
Resource: https://clue.io/

Up-regulated or higher (38):
ADGRE5, ATXN7L1, BAHD1, BCAT2, BSPRY, CENPC, CNOT6, COPS7A, CORO1A, CRIPT, DIAPH1, DICER1, EAF2, EML3, FNBP1, FUT9, GTF2E2, HSP90B1, HSPH1, IGHM, KIF5B, KLHL21, MELK, NOC2L, NREP,
OGT, PHGDH, PKP3, POLG2, PRY, PSMB10, PTPRF, RITA1, RNH1, SNX6, STIMATE, UBE3C, ZNF586

Down-regulated or lower (54):
- DSP (desmoplakin)
- BAHCC1 (BAH domain and coiled-coil containing 1)
- TM9SF1 (transmembrane 9 superfamily member 1)
- APMAP (adipocyte plasma membrane associated protein)
- BBIP1 (BBSome interacting protein 1)
- ASAP2 (ArfGAP with SH3 domain, ankyrin repeat and PH domain 2)
- ARID5B (AT-rich interaction domain 5B)
- CDC14B (cell division cycle 14B)
- ARHGAP35 (Rho GTPase activating protein 35)
- CEP164 (centrosomal protein 164)
- NFKBIE (NFKB inhibitor epsilon)
- ACSBG1 (acyl-CoA synthetase bubblegum family member 1)
- ZRSR2 (zinc finger CCCH-type, RNA binding motif and serine/arginine rich 2)
- TMEM230 (transmembrane protein 230)
- RASA1 (RAS p21 protein activator 1)
- NR3C1 (nuclear receptor subfamily 3 group C member 1)
- DKK3 (dickkopf Wnt signaling pathway inhibitor 3)
- RNASEH2A (ribonuclease H2 subunit A)
- CTSE (cathepsin E)
- UGGT1 (UDP-glucose glycoprotein glucosyltransferase 1)
- NR3C2 (nuclear receptor subfamily 3 group C member 2)
- ARHGEF18 (Rho/Rac guanine nucleotide exchange factor 18)
- ITIH4 (inter-alpha-trypsin inhibitor heavy chain 4)
- AMDHD2 (amidohydrolase domain containing 2)
- HLA-DRA (major histocompatibility complex, class II, DR alpha)
- NTRK2 (neurotrophic receptor tyrosine kinase 2)
- ATXN2L (ataxin 2 like)
- PPP1R17 (protein phosphatase 1 regulatory subunit 17)
- KCNMA1 (potassium calcium-activated channel subfamily M alpha 1)
- CARMIL1 (capping protein regulator and myosin 1 linker 1)
- LSM14A (LSM14A mRNA processing body assembly factor)
- PLXDC1 (plexin domain containing 1)
- XBP1 (X-box binding protein 1)
- FGA (fibrinogen alpha chain)
- ADCK2 (aarF domain containing kinase 2)
- ASF1B (anti-silencing function 1B histone chaperone)
- ILF2 (interleukin enhancer binding factor 2)
- RPL18 (ribosomal protein L18)
- CUL4B (cullin 4B)
- BMP15 (bone morphogenetic protein 15)
- TAF4 (TATA-box binding protein associated factor 4)
- RAB3GAP2 (RAB3 GTPase activating non-catalytic protein subunit 2)
- ASB4 (ankyrin repeat and SOCS box containing 4)
- KLK8 (kallikrein related peptidase 8)
- ATP2A3 (ATPase sarcoplasmic/endoplasmic reticulum Ca2+ transporting 3)
- FEZ2 (fasciculation and elongation protein zeta 2)
- PNMA2 (PNMA family member 2)
- CPOX (coproporphyrinogen oxidase)
- CPNE6 (copine 6)
- PROS1 (protein S)
- ITCH (itchy E3 ubiquitin protein ligase)
- ASPH (aspartate beta-hydroxylase)
- NFIB (nuclear factor I B)
- FAM149B1 (family with sequence similarity 149 member B1)

Gene set: CPC014 A549 6H-geldanamycin-10.0
